Gene list: Insoluble Proteins Decreased In Cerebellum Of 12 Wk R6/2 Mice Vs WT PMID29166617
Species: Mus musculus
Database: Enrichr library HDSigDB Mouse 2021
Study: PMID:29166617
Set type: gene signatures collected for Huntington's disease research
Resource: https://www.hdinhd.org/

Genes (14):
Brk1, Cavin2, Exoc4, Gng7, Inpp5e, Mapk1, Nup153, Ppp1r14c, Rnf126, Rtn1, Scai, Stt3b, Sugt1, Vapa
